Gene list: dexpropranolol-5814
Species: Homo sapiens
Database: Harmonizome dataset CMAP Signatures of Differentially Expressed Genes for Small Molecules
Set type: small molecule perturbation
Association: gene-small molecule associations by differential expression of gene following small molecule perturbation
Measurement: gene expression by microarray

Increased expression (99):
- ATXN8OS (ATXN8 opposite strand lncRNA)
- SOS1 (SOS Ras/Rac guanine nucleotide exchange factor 1)
- OGFR (opioid growth factor receptor)
- B3GALT4 (beta-1,3-galactosyltransferase 4)
- NAB2 (NGFI-A binding protein 2)
- STS (steroid sulfatase)
- IGKV1D-13 (immunoglobulin kappa variable 1D-13)
- RAPGEF5 (Rap guanine nucleotide exchange factor 5)
- FGFR3 (fibroblast growth factor receptor 3)
- SGSM3 (small G protein signaling modulator 3)
- MDM2 (MDM2 proto-oncogene)
- C2CD2L (C2CD2 like)
- ZMAT5 (zinc finger matrin-type 5)
- TRIM2 (tripartite motif containing 2)
- RAB3IL1 (RAB3A interacting protein like 1)
- CSRNP3 (cysteine and serine rich nuclear protein 3)
- AMDHD2 (amidohydrolase domain containing 2)
- TBC1D17 (TBC1 domain family member 17)
- KLF12 (KLF transcription factor 12)
- PDGFB (platelet derived growth factor subunit B)
- CITED2 (Cbp/p300 interacting transactivator with ED-rich tail 2)
- ZHX3 (zinc fingers and homeoboxes 3)
- LAMC3 (laminin subunit gamma 3)
- ASPHD1 (aspartate beta-hydroxylase domain containing 1)
- FANCC (FA complementation group C)
- TOX4 (TOX high mobility group box family member 4)
- SCD (stearoyl-CoA desaturase)
- ZNF337 (zinc finger protein 337)
- MYH14 (myosin heavy chain 14)
- IFNA14 (interferon alpha 14)
- KIAA0753 (KIAA0753)
- ZNF93 (zinc finger protein 93)
- CDK6 (cyclin dependent kinase 6)
- CHRM5 (cholinergic receptor muscarinic 5)
- BGN (biglycan)
- C1QTNF3 (C1q and TNF related 3)
- AGPAT4 (1-acylglycerol-3-phosphate O-acyltransferase 4)
- DOCK5 (dedicator of cytokinesis 5)
- GRIK5 (glutamate ionotropic receptor kainate type subunit 5)
- TFCP2L1 (transcription factor CP2 like 1)
- HSPB6 (heat shock protein family B (small) member 6)
- PML (PML nuclear body scaffold)
- USF2 (upstream transcription factor 2, c-fos interacting)
- ODF2 (outer dense fiber of sperm tails 2)
- LINC03124 (long independently transcribed non-coding RNA 3124)
- AP3S2 (adaptor related protein complex 3 subunit sigma 2)
- CRELD1 (CRELD disulfide isomerase 1)
- CFLAR (CASP8 and FADD like apoptosis regulator)
- SLC1A4 (solute carrier family 1 member 4)
- FAM50B (family with sequence similarity 50 member B)
- P2RY6 (pyrimidinergic receptor P2Y6)
- KLHL24 (kelch like family member 24)
- FN1 (fibronectin 1)
- SLC67A1 (solute carrier family 67 member 1)
- HNF1B (HNF1 homeobox B)
- RC3H2 (ring finger and CCCH-type domains 2)
- PPP1R12B (protein phosphatase 1 regulatory subunit 12B)
- ANGPTL7 (angiopoietin like 7)
- CORO1B (coronin 1B)
- B9D1 (B9 domain containing 1)
- PARM1 (prostate androgen-regulated mucin-like protein 1)
- SNX1 (sorting nexin 1)
- ARHGEF26 (Rho guanine nucleotide exchange factor 26)
- OSMR (oncostatin M receptor)
- TAGLN3 (transgelin 3)
- CPQ (carboxypeptidase Q)
- RYK (receptor like tyrosine kinase)
- MRNIP (MRN complex interacting protein)
- PPP1R7 (protein phosphatase 1 regulatory subunit 7)
- KRT75 (keratin 75)
- KYNU (kynureninase)
- FYN (FYN proto-oncogene, Src family tyrosine kinase)
- KIF1A (kinesin family member 1A)
- PHKG2 (phosphorylase kinase catalytic subunit gamma 2)
- VGLL3 (vestigial like family member 3)
- DTNA (dystrobrevin alpha)
- CEACAM21 (CEA cell adhesion molecule 21)
- ADAP2 (ArfGAP with dual PH domains 2)
- INO80D (INO80 complex subunit D)
- CATSPERZ (catsper channel auxiliary subunit zeta)
- GIT2 (GIT ArfGAP 2)
- BTG3 (BTG anti-proliferation factor 3)
- GPATCH2L (G-patch domain containing 2 like)
- FLOT1 (flotillin 1)
- ELP6 (elongator acetyltransferase complex subunit 6)
- PTPN11 (protein tyrosine phosphatase non-receptor type 11)
- BTF3P11 (basic transcription factor 3 pseudogene 11)
- TINAGL1 (tubulointerstitial nephritis antigen like 1)
- ZNF79 (zinc finger protein 79)
- ELF3 (E74 like ETS transcription factor 3)
- EXD3 (exonuclease 3'-5' domain containing 3)
- CCNG2 (cyclin G2)
- H1-3 (H1.3 linker histone, cluster member)
- PADI2 (peptidyl arginine deiminase 2)
- TSKU (tsukushi, small leucine rich proteoglycan)
- SLC17A5 (solute carrier family 17 member 5)
- PAIP2B (poly(A) binding protein interacting protein 2B)
- LY6G5C (lymphocyte antigen 6 family member G5C)
- KRIT1 (KRIT1 ankyrin repeat containing)

Decreased expression (97):
- ACIN1 (apoptotic chromatin condensation inducer 1)
- ACSL4 (acyl-CoA synthetase long chain family member 4)
- ADGRA3 (adhesion G protein-coupled receptor A3)
- ANKZF1 (ankyrin repeat and zinc finger peptidyl tRNA hydrolase 1)
- ASAP1-IT1 (ASAP1 intronic transcript 1)
- ASCC2 (activating signal cointegrator 1 complex subunit 2)
- ATP13A2 (ATPase cation transporting 13A2)
- BATF3 (basic leucine zipper ATF-like transcription factor 3)
- BBS10 (Bardet-Biedl syndrome 10)
- BCL9 (BCL9 transcription coactivator)
- CCNT1 (cyclin T1)
- CCZ1B (CCZ1B vacuolar protein trafficking and biogenesis associated)
- CEP70 (centrosomal protein 70)
- CHAC1 (ChaC glutathione specific gamma-glutamylcyclotransferase 1)
- CLCN5 (Cl-/H+ antiporter 5)
- CNN2 (calponin 2)
- CRABP2 (cellular retinoic acid binding protein 2)
- CYP17A1 (cytochrome P450 family 17 subfamily A member 1)
- DGCR11 (DiGeorge syndrome critical region gene 11)
- DHX35 (DEAH-box helicase 35)
- ERN2 (endoplasmic reticulum to nucleus signaling 2)
- FAM222B (family with sequence similarity 222 member B)
- FKBPL (FKBP prolyl isomerase like)
- GALNT14 (polypeptide N-acetylgalactosaminyltransferase 14)
- GOLGA8B (golgin A8 family member B)
- GPRASP3 (G protein-coupled receptor associated sorting protein family member 3)
- GSTZ1 (glutathione S-transferase zeta 1)
- H2AC11 (H2A clustered histone 11)
- H2AC14 (H2A clustered histone 14)
- HIVEP3 (HIVEP zinc finger 3)
- IL17RB (interleukin 17 receptor B)
- INTS9 (integrator complex subunit 9)
- JUNB (JunB proto-oncogene, AP-1 transcription factor subunit)
- KCTD7 (potassium channel tetramerization domain containing 7)
- KDM5C (lysine demethylase 5C)
- KLF7 (KLF transcription factor 7)
- LOC202181
- MACF1 (microtubule actin crosslinking factor 1)
- MACO1 (macoilin 1)
- MAMLD1 (mastermind like domain containing 1)
- MBTD1 (mbt domain containing 1)
- MCM3AP-AS1 (MCM3AP antisense RNA 1)
- MCMBP (minichromosome maintenance complex binding protein)
- MEIS1 (Meis homeobox 1)
- MICAL3 (microtubule associated monooxygenase, calponin and LIM domain containing 3)
- MSL2 (MSL complex subunit 2)
- MUC3B (mucin 3B, cell surface associated)
- MYLK (myosin light chain kinase)
- NFIX (nuclear factor I X)
- NFKB1 (nuclear factor kappa B subunit 1)
- NOL12 (nucleolar protein 12)
- NPM3 (nucleophosmin/nucleoplasmin 3)
- NR1H3 (nuclear receptor subfamily 1 group H member 3)
- OR7E156P (olfactory receptor family 7 subfamily E member 156 pseudogene)
- OR7E47P (olfactory receptor family 7 subfamily E member 47 pseudogene)
- P2RX5 (purinergic receptor P2X 5)
- PARPBP (PARP1 binding protein)
- PDK2 (pyruvate dehydrogenase kinase 2)
- PEX26 (peroxisomal biogenesis factor 26)
- PIGL (phosphatidylinositol glycan anchor biosynthesis class L)
- PLCD1 (phospholipase C delta 1)
- PPP1R9A (protein phosphatase 1 regulatory subunit 9A)
- PUS1 (pseudouridine synthase 1)
- RBM38 (RNA binding motif protein 38)
- RHOBTB1 (Rho related BTB domain containing 1)
- RNF126P1 (ring finger protein 126 pseudogene 1)
- RPL13P5 (ribosomal protein L13 pseudogene 5)
- RPL23AP32 (ribosomal protein L23a pseudogene 32)
- RUFY2 (RUN and FYVE domain containing 2)
- SAMD9 (sterile alpha motif domain containing 9)
- SDC3 (syndecan 3)
- SERTAD3 (SERTA domain containing 3)
- SIK1 (salt inducible kinase 1)
- SLC12A8 (solute carrier family 12 member 8)
- SLC25A10 (solute carrier family 25 member 10)
- SLC35G2 (solute carrier family 35 member G2)
- SNTA1 (syntrophin alpha 1)
- STAG3L4 (STAG3 cohesin complex component like 4 (pseudogene))
- STBD1 (starch binding domain 1)
- STEAP4 (STEAP4 metalloreductase)
- STIM1 (stromal interaction molecule 1)
- SUZ12P1 (SUZ12 pseudogene 1)
- TM7SF3 (transmembrane 7 superfamily member 3)
- TNFSF13 (TNF superfamily member 13)
- TNK1 (tyrosine kinase non receptor 1)
- TRAPPC14 (trafficking protein particle complex subunit 14)
- TRIM9 (tripartite motif containing 9)
- TUBA3D (tubulin alpha 3d)
- USP27X (ubiquitin specific peptidase 27 X-linked)
- YEATS2 (YEATS domain containing 2)
- ZFAND3 (zinc finger AN1-type containing 3)
- ZFYVE16 (zinc finger FYVE-type containing 16)
- ZNF329 (zinc finger protein 329)
- ZNF34 (zinc finger protein 34)
- ZNF430 (zinc finger protein 430)
- ZNF551 (zinc finger protein 551)
- ZNF862 (zinc finger protein 862)
